Mead-Ethanolamide
Homo sapiens, Enrichr library LINCS L1000 Chem Pert Consensus Sigs

Set type: genes differentially expressed after treatment with a drug or compound
Resource: https://maayanlab.cloud/sigcom-lincs/#/Download

Up-regulated or higher (245):
AAMDC, ABCA8, ACTG2, ADA, ADAMDEC1, ADAMTS1, ADARB1, ADH1B, ADH1C, ADO, AKAP12, AKR1C2, ALDH1A3, ANXA4, AOC3, APBB2, APOBEC3B, ARG1, ARHGEF40, ARL2, ASB13, AURKA, AZU1, BABAM2, BAD,
BASP1, BST2, C1R, C2CD2, C7, CASP2, CAVIN3, CCDC85B, CCL19, CCL4, CCL5, CCND2, CCNE2, CD36, CD53, CD70, CDC20, CDC7, CDK9, CEP57, CFD, CFTR, CLU, CNN1, COL4A5,
COL4A6, COL6A1, CP, CRISPLD2, CSRP1, CTSG, CXCL12, CXCL13, CXCL14, DACT1, DCK, DCN, DCPS, DDHD2, DEFA4, DENND1A, DIPK1A, DKK3, DLGAP5, DMD, DNMT3B, DPYD, DPYSL3, EIF5, EPB41L4B,
EREG, F8, FABP4, FADS3, FBLN1, FEN1, FEZ1, FMO2, FPGS, FTO, GATA6, GEM, GNAS, GPD1L, GYG1, HAMP, HAT1, HMGN3, HNRNPL, HPRT1, HSPA12A, HSPA2, HSPA8, IKZF1, IL18,
INA, INAVA, ITGA8, ITGAM, JCHAIN, KANK2, KIF2C, KIF5C, KLHL9, LAMA2, LAPTM4B, LEFTY1, LMNB1, LMOD1, LSM12, LUM, MAN1C1, MAPK13, MARCKS, MAT2A, MCM6, MEIS1, MFAP3L, MFAP5, MMD,
MMP7, MS4A6A, MTCL1, MXRA7, MYH10, MYH11, MYL9, NAT2, NCAPH, NDUFS8, NETO2, NKG7, NOVA1, NPTX1, NR2F6, NRIP3, NUP62, NXN, PAK1, PBX3, PCK1, PCP4, PDGFRA, PDLIM3, PDZD2,
PFN2, PIK3R1, PLAAT3, PLAT, PLBD1, PLEKHF2, PLK1, PLN, POU2AF1, PPP2R2B, PPP4R1, PRKAR2B, PROM1, PSRC1, PTGDR, PTGIS, PTX3, PUF60, QDPR, QSOX1, RAD54B, RARRES1, RBPMS, RCAN2, REEP1,
RGS4, RGS5, RIMS3, RNASE3, RNF167, RPS4Y1, RTL8C, S100A8, SAMSN1, SCG2, SCG5, SCGB2A2, SCP2, SDC1, SEMA3C, SLC25A12, SLC37A4, SLC3A1, SLC75A1, SLPI, SMAD7, SNAP25, SOCS5, SORBS1, SORBS3,
SORL1, SORT1, SOWAHC, SPARCL1, SPON1, SSBP2, SST, STARD7, STIP1, STMN2, SUCLG1, SUPV3L1, SV2C, SYNM, SYT11, TAGLN, TBX2, TGFB1, TGFB1I1, THAP12, THY1, TIMP4, TLR4, TMEM14A, TMEM45A,
TMOD1, TOR1A, TPM2, TRPA1, TUBA4A, TUBB6, TXNDC9, TYMS, UCHL1, UCP2, UGP2, VAPA, VCAM1, VLDLR, VPREB1, VPS51, VPS72, VTCN1, WDR7, ZNF43

Down-regulated or lower (246):
CCNG2, SLC38A6, SERP1, RLN1, MAF, GREB1, PRAME, ESR1, CDKN1A, SHMT2, AHSG, SHTN1, SGK1, TSPAN1, SEC62, NFATC3, ITM2A, SLC6A14, ALB, TF, MAP4K4, PAPSS1, RPS26, ABLIM1, ISG15,
UBE2B, SERPINA3, NAP1L1, ANG, NQO2, HPX, WDR45B, DSG3, KIF14, P2RX5, RABGGTB, ARG2, TGFBI, SLC31A2, THBS4, RASA4, HSP90B1, SERF2, GDF15, SERINC1, GMPR, TFF1, SCD, FKBP4, CRABP2,
SAT1, TFF3, DAPK1, MLPH, SEC61B, CTSK, OAS2, NUP85, STEAP1, HOMER2, UBA1, MALL, COL15A1, P4HB, CLEC4A, WNK1, ISG20, STX1A, COL6A3, NEDD9, CLDN7, FASN, TSC22D1, SERINC5, WIF1,
SERPINA5, COXFA4L2, CTSS, RAPGEF2, NHERF1, ZC3HAV1, CLDN4, EMX2, IFI44L, CD1C, PHLDA2, SFRP4, CANX, PDGFC, DDX21, DNAJB9, ATF4, HK2, TBC1D9, TSC22D3, SEC14L1, STAM, PEX5, FXYD3, TMBIM6,
KDM7A, WIPI1, DRC9, SND1, NOP10, PEG3, NTRK2, HMG20B, MYBPC1, TRIB3, NPL, INSIG1, SERPINF1, MAST4, PDE4B, CIB1, HLA-DOB, S100P, HERPUD1, RAB25, TIPARP, ARID1A, CHI3L2, PTGS2, FRMD4B,
ELOB, COBL, CDH1, WBP2, RDH11, HERC6, FCER1A, PELI1, TULP3, IFI44, RGCC, MSMO1, DSC3, RSAD2, RHCG, MX1, ATP6V1G1, PON3, PRSS8, MAFG, RHOC, CD40, TMEM258, NELL2, SIGMAR1,
TMC6, JPT1, HOXC6, ALOX15B, SDC2, ITGA6, ATP6V0B, KCTD5, TAOK3, CEBPB, MED1, LEF1, ASGR1, OPHN1, SPINT2, RPS17, PLEKHA1, GCNT3, ADGRG2, MAN1A1, RGS10, CD55, SLC7A11, ATF3, FN1,
FIS1, MSMB, RREB1, DDIT4, BAG3, SOX9, KDM6A, ACP5, ATG3, QPCT, BHLHE41, PHLDA1, S100A10, HSPB8, SNAP23, SLC7A7, RNF13, TESC, SERPINA1, HSPA1A, LONP2, PALLD, GK, CCN2, AQP3,
ARHGEF2, AHCYL1, DCTD, LTA4H, IGFBP5, ALDOC, IL2RG, SYNGR2, IGSF1, ADAM10, MFSD12, OAS3, ABAT, PLA2G7, IPO13, PLSCR3, CASP7, MTUS1, XPO7, KLF6, PLEKHA5, ATP6V0E1, PLPP3, EIF4B, EMP1,
ALDH1A2, DPP4, SLC16A6, HS3ST1, SERPINB4, APOA2, TXN, CSGALNACT1, DDX10, P3H2, KMO, CIAO2B, SORD, TAL1, OLFM1, CHST1, NT5E, IFI27, AHNAK, COPZ1, FOSB
